# Dominant-Negative Mutants Brd4-Specific Jq1 GSE92456 2

Organism: Homo sapiens
Source: Enrichr library RNAseq Automatic GEO Signatures Human
Set type: genes differentially expressed between conditions of a GEO RNA-seq study

Up-regulated or higher (250):
TXNIP, NBR1, DPY19L2P2, YPEL1, ADGRV1, ZYG11B, SERPINI1, ZSWIM6, H2BC5, MORC3, PCMTD1, UBE2H, SAT1, TERF2IP, PIKFYVE, SGPP1, KHNYN, TP53INP1, RP11-10O17.1, TBC1D20, EIF4EBP2, JUND, CCNDBP1, STARD9, RYBP,
CGGBP1, BNIP3L, CHM, GOLGB1, FBXO33, SLC37A2, FBXO8, AC240274.1, CLK1, PSEN1, CSGALNACT2, MTRNR2L12, CSRNP2, ANO6, TEP1, SCPEP1, TTC17, RABGAP1, SPTAN1, FRYL, ABCA7, OAZ2, MAP3K3, TUBA1A, TMEM59,
UBXN2A, GNPTAB, SPECC1, ATOSA, HERC2P3, APLP2, NEK9, SLC2A14, RRAGA, RB1CC1, SPAG9, NLK, ERV3-1, TSGA10, KIDINS220, MTRNR2L6, ERN1, ANKIB1, DAG1, HERC2P2, TWSG1, PNPLA8, SEC31B, RBM5, CREBRF,
MAPK8IP3, RIPK1, WDR47, PIK3CA, GDF11, PDPK1, MED9, AP1G2, PAXBP1, GBA2, CLIC4, LMO4, MARCHF6, CALCOCO2, NBPF14, STX16, RALGPS1, CAT, ZC3H13, CDKN2C, JAK1, PHF3, PPP2R5A, SOS2, DOP1A,
STIM2, MEGF9, RALGAPA1, SECISBP2L, YPEL5, TPT1, ANXA5, GARRE1, CDK19, TAX1BP3, MBD6, TRIM66, TMX4, REEP3, KLHL24, CLIP3, PNISR, CHD2, POLR2A, ZNF713, VPS8, STPG4, CREBL2, HECTD4, CALCOCO1,
RTN3, OAT, XPR1, ZNF80, HERC1, KDM5D, CMTM6, HSPA1B, PAN2, TBCK, KMT2C, GOLM2, TSG101, TCAIM, AKR1B15, CTDSP2, CPD, DENND4C, SLC12A6, GLS, KIAA0319L, CTR9, CCSER2, H3-3A, FGD6,
HBB, KCNC3, LRCH3, ABCA1, ZC3H6, ASAH1, MXD1, STAT3, FAM8A1, MARF1, TTLL3, RANBP9, COL4A4, TENT4B, CBFA2T2, MKNK1, PNRC1, NFIL3, ZNF788P, ZNF10, APBB2, MAPKBP1, SYNJ1, NMT2, CYTH2,
BTG1, HERC4, VPS39, MRNIP, MTMR3, DGAT1, TMEM50A, PJA2, TPH2, HEXIM1, DCXR, TP53INP2, HBD, KANSL1L, BMPR2, TSC22D2, RHBDD1, PEAK1, ZNF445, GBF1, APPBP2, KAT2B, ANKRD13C-DT, CAPRIN2, ATG2B,
IQGAP1, MAP1LC3B, AKAP9, ABCC5, SLC12A2, IFT80, USP53, SESN3, LYST, ZER1, ARMC5, GAREM1, CFAP70, ACSBG1, KAT6A, ZCCHC14, IL15, MXD4, GSK3B, HBP1, PLXNA3, VAMP1, HIF1AN, BRD10, NXF1,
GBP5, PTTG1IP, EPHX2, RSRP1, HADHB, ZKSCAN2, LMTK2, TNKS2, TMBIM6, PEG10, DUSP14, TIPARP, BRD8, KRABD5, NPC1, OSER1, SPG7, ADI1, WDR26, WDR19, OGA, RABIF, LRCH4, TOM1L2, PLEKHM3

Down-regulated or lower (250):
ABCF2, ACSL5, ADAT2, AEN, AICDA, ALYREF, ANP32A, ANP32B, APOBEC3C, ARHGEF6, ASF1B, ATF7IP, ATIC, ATP5MC1, BANK1, BCAT1, BDH1, BLNK, BOLA3, BRIX1, BTK, C8orf33, CARM1, CCDC74A, CCDC86,
CCL22, CCNA2, CD180, CD19, CD22, CD84, CDC25A, CDC6, CDCA7, CHAF1A, CHCHD4, CHD3, CHI3L2, CLECL1, CLPP, CNOT9, CNR2, COA4, COA7, COLGALT1, CPNE5, CREB5, CTPS2, CTSS, CYBB,
DCPS, DDX21, DKC1, DLAT, DNAAF3, DOCK8, DOK3, DTL, DTYMK, E2F7, E2F8, EFHD2, EMG1, ENTR1, EXO1, EXOSC2, EXOSC9, FABP5, FADS1, FCGR2B, FCRL2, FCRLA, FEN1, FERMT3, FGR,
FKBP11, FTSJ1, GALNT14, GAR1, GINS1, GINS2, GINS3, GPATCH4, GPNMB, GRHPR, GTF3C6, HDGF, HNRNPDL, HVCN1, IFRD2, IKZF1, INO80E, IRAK1, ISG20L2, ITGA4, ITPRIPL1, JADE2, KCNQ5, LMNB1, LRP8,
LRRC59, LYSMD2, MANEAL, MANF, MAP4K1, MAZ, MCM10, MCM2, MCM3, MCM4, MCM5, MFNG, MFSD2A, MGLL, MILR1, MMACHC, MRPL11, MRPL15, MRPL17, MRPL3, MRPS15, MRPS18B, MRPS23, MRTO4, MS4A1,
MTHFD1, MTO1, MYBBP1A, MZB1, NABP2, NAPSB, NCR3, NDUFB10, NEDD9, NEK6, NHP2, NLE1, NME1, NME4, NOB1, NOP2, NPM3, NUFIP1, NUP155, ORC1, OXCT1, PA2G4, PAICS, PALB2, PALM2AKAP2,
PARP2, PAX5, PES1, PFAS, PFKP, PGAM5, PHACTR1, PHB1, PHF19, PLAC8, PLD4, PNKD, POLA2, POLE2, POLE3, POLR1E, POLR2I, PPIL1, PPP1R14B, PRMT5, PSME3, PTAFR, PTPN22, PTPN6, PTPN7,
PVRIG, PYCR1, RANBP1, RBMX, RFC3, RGS13, RGS9, RPA2, RPF2, RRM2, SASH3, SCIMP, SEMA7A, SEPTIN9, SFXN4, SH3BP2, SLAMF6, SLAMF7, SLC25A19, SLC38A5, SLC43A3, SLCO4A1, SNRNP40, SNRPC, SPARCL1,
SRM, SRSF1, SRSF7, STOML2, TCL1A, TCOF1, TIMM10, TIMM50, TLCD3A, TLE5, TLR10, TMEM109, TMEM138, TMEM147, TMEM156, TMEM97, TMX2, TNS3, TOE1, TPM4, TRANK1, TRBC2, TRIP13, TSLIG3A, TSR1,
TTC27, TTF2, TUBB, TYMS, UBE2E1, UBE2L6, UBE2M, UBL4A, UBTF, UNG, UROD, UTP20, VAMP8, VPREB3, WDFY4, WDR12, WDR43, WDR76, WIPF1, ZMIZ1, ZMYND8, ZNF232, ZNF367, ZNF532, ZNF827

Study: GSE92456
